# Ethiprole

Organism: Homo sapiens
Source: Harmonizome dataset DeepCoverMOA Drug Mechanisms of Action
Set type: drug perturbation
Association: gene-small molecule associations by differential expression of gene following small molecule perturbation
Measurement: protein expression by mass spectrometry

A pyrazole that has formula C13H9Cl2F3N4OS. (Chemical Entities of Biological Interest Ontology, CHEBI_81827)

High expression (100):
- MARCHF7 (membrane associated ring-CH-type finger 7)
- SPATA2 (spermatogenesis associated 2)
- ZDHHC18 (zDHHC palmitoyltransferase 18)
- CUL9 (cullin 9)
- COA6 (cytochrome c oxidase assembly factor 6)
- PRR5 (proline rich 5)
- CEP44 (centrosomal protein 44)
- RBSN (rabenosyn, RAB effector)
- DEPDC5 (DEP domain containing 5, GATOR1 subcomplex subunit)
- HIPK2 (homeodomain interacting protein kinase 2)
- VEZF1 (vascular endothelial zinc finger 1)
- SCAND1 (SCAN domain containing 1)
- ZFP36L1 (ZFP36 like 1 zinc finger CCCH-type)
- CHST3 (carbohydrate sulfotransferase 3)
- PTPRK (protein tyrosine phosphatase receptor type K)
- KMT2B (lysine methyltransferase 2B)
- CEP83 (centrosomal protein 83)
- GORAB (golgin, RAB6 interacting)
- ZNF655 (zinc finger protein 655)
- SNAPC2 (small nuclear RNA activating complex polypeptide 2)
- DUSP14 (dual specificity phosphatase 14)
- ZNF16 (zinc finger protein 16)
- SLC22A5 (solute carrier family 22 member 5)
- SELENOI (selenoprotein I)
- KCTD13 (potassium channel tetramerization domain containing 13)
- KLF4 (KLF transcription factor 4)
- TMLHE (trimethyllysine hydroxylase, epsilon)
- ABCB8 (ATP binding cassette subfamily B member 8)
- LAGE3 (L antigen family member 3)
- PALB2 (partner and localizer of BRCA2)
- CCDC150 (coiled-coil domain containing 150)
- CENPO (centromere protein O)
- CERK (ceramide kinase)
- IP6K2 (inositol hexakisphosphate kinase 2)
- NFATC3 (nuclear factor of activated T cells 3)
- MT-CO1 (mitochondrially encoded cytochrome c oxidase I)
- POLR2M (RNA polymerase II subunit M)
- AMDHD1 (amidohydrolase domain containing 1)
- AGGF1 (angiogenic factor with G-patch and FHA domains 1)
- TTN (titin)
- SSR1 (signal sequence receptor subunit 1)
- SHROOM3 (shroom family member 3)
- RUNX2 (RUNX family transcription factor 2)
- RAPGEF2 (Rap guanine nucleotide exchange factor 2)
- FOXC1 (forkhead box C1)
- TIMM13 (translocase of inner mitochondrial membrane 13)
- NPEPL1 (aminopeptidase like 1)
- EVI5 (ecotropic viral integration site 5)
- MAGEA2 (MAGE family member A2)
- FHOD3 (formin homology 2 domain containing 3)
- PROSER1 (proline and serine rich 1)
- SLC3A2 (solute carrier family 3 member 2)
- TUFT1 (tuftelin 1)
- ASNSD1 (asparagine synthetase domain containing 1)
- COL13A1 (collagen type XIII alpha 1 chain)
- CHCHD1 (coiled-coil-helix-coiled-coil-helix domain containing 1)
- BRD7 (bromodomain containing 7)
- ANK2 (ankyrin 2)
- TOMM40L (translocase of outer mitochondrial membrane 40 like)
- PRF1 (perforin 1)
- CAMKMT (calmodulin-lysine N-methyltransferase)
- MSRB2 (methionine sulfoxide reductase B2)
- SHROOM1 (shroom family member 1)
- CRAMP1 (cramped chromatin regulator 1)
- INO80C (INO80 complex subunit C)
- KAT6B (lysine acetyltransferase 6B)
- CNTROB (centrobin, centriole duplication and spindle assembly protein)
- COMMD7 (COMM domain containing 7)
- SGO1 (shugoshin 1)
- SEPTIN7 (septin 7)
- PRRG1 (proline rich and Gla domain 1)
- ARHGAP39 (Rho GTPase activating protein 39)
- NMU (neuromedin U)
- PARD6G (par-6 family cell polarity regulator gamma)
- CHD6 (chromodomain helicase DNA binding protein 6)
- RFXAP (regulatory factor X associated protein)
- STIL (STIL centriolar assembly protein)
- ABAT (4-aminobutyrate aminotransferase)
- MOSPD1 (motile sperm domain containing 1)
- RNF216 (ring finger protein 216)
- FLYWCH2 (FLYWCH family member 2)
- PABIR1 (PP2A Aalpha (PPP2R1A) and B55A (PPP2R2A) interacting phosphatase regulator 1)
- FCF1 (FCF1 rRNA-processing protein)
- ACTBL2 (actin beta like 2)
- ZNF714 (zinc finger protein 714)
- AREG (amphiregulin)
- UBN1 (ubinuclein 1)
- ENTPD2 (ectonucleoside triphosphate diphosphohydrolase 2)
- ZBTB9 (zinc finger and BTB domain containing 9)
- TRAF4 (TNF receptor associated factor 4)
- TUBD1 (tubulin delta 1)
- TTC9C (tetratricopeptide repeat domain 9C)
- DNAL4 (dynein axonemal light chain 4)
- ATP6V1G1 (ATPase H+ transporting V1 subunit G1)
- ZNF691 (zinc finger protein 691)
- DENND4A (DENN domain containing 4A)
- EEF2KMT (eukaryotic elongation factor 2 lysine methyltransferase)
- YAP1 (Yes1 associated transcriptional regulator)
- DMWD (DM1 locus, WD repeat containing)
- CALM2 (calmodulin 2)

Low expression (100):
AZGP1, PIP, WNT10B, FCHSD2, RNASEL, FRMD6, FCSK, TMEM222, ZNF526, TNKS, MDM2, TNFRSF10D, EXT1, SIN3B, MTUS2, C2CD2L, TMEM131L, OTC, CDS2, FZR1, DMD, CHKB, POMT2, FAM120C, ARL13B,
ZFPM1, SH3PXD2A, ZC3H12C, ABCC5, KMT2E, PYGM, PCSK6, GATC, MRPL35, PXDN, RPE, AASDH, SNCA, IQCE, TINAGL1, SEMA6B, RASSF8, NMI, KDM3A, ATF3, MOCS1, TSPAN14, SNAPC1, S100A5, PDE4DIP,
GON4L, NALCN, BAHCC1, PIK3C2B, SYNE1, ZNF142, SEMG2, ATAT1, FBXO17, MACIR, ZNF483, SEPHS2, TLCD4, TTYH3, CCAR2, RELB, ATP5PF, FNIP1, MAGEA12, AGAP2, ADGRL1, ATP7B, CYB5B, EIF2B4, ZBTB38,
CSGALNACT2, SUPT7L, MIEF1, DNAH6, ZUP1, ABHD17A, CTSH, PTGES, MAU2, LAMTOR2, CILP2, SMTN, FAM234B, PACC1, PPP1R12B, MARF1, SLC1A3, SLF2, SETMAR, MED29, MVB12B, AGPAT2, BLTP1, ARL15, KHNYN

Link: https://pubchem.ncbi.nlm.nih.gov/compound/9930667
